Organism: Rattus norvegicus
Source: Enrichr library TG GATES 2020
Set type: genes differentially expressed in rat or human cells and tissues after a compound
Resource: https://toxico.nibiohn.go.jp/english/

Genes (93):
- Abcc3 (ATP binding cassette subfamily C member 3)
- Akr7a3 (aldo-keto reductase family 7 member A3)
- Aldh1a1 (aldehyde dehydrogenase 1 family, member A1)
- Ammecr1l (AMMECR1 like)
- Arhgef26 (Rho guanine nucleotide exchange factor 26)
- Arrdc3 (arrestin domain containing 3)
- Asns (asparagine synthetase (glutamine-hydrolyzing))
- Atp5if1 (ATP synthase inhibitory factor subunit 1)
- Baiap2l1 (BAR/IMD domain containing adaptor protein 2 like 1)
- Bcl6 (BCL6, transcription repressor)
- Bmpr2 (bone morphogenetic protein receptor type 2)
- C2h4orf33 (similar to human chromosome 4 open reading frame 33)
- Cd14 (CD14 molecule)
- Cdkn1a (cyclin-dependent kinase inhibitor 1A)
- Cited2 (Cbp/p300 interacting transactivator with ED-rich tail 2)
- Creg1 (cellular repressor of E1A-stimulated genes 1)
- Cryl1 (crystallin, lambda 1)
- Csad (cysteine sulfinic acid decarboxylase)
- Csrp2 (cysteine and glycine-rich protein 2)
- Cwc25 (CWC25 spliceosome associated protein)
- Dhdds (dehydrodolichyl diphosphate synthase subunit)
- Dusp1 (dual specificity phosphatase 1)
- Ephx1 (epoxide hydrolase 1)
- Fnip2 (folliculin interacting protein 2)
- Foxo3 (forkhead box O3)
- Gadd45g (growth arrest and DNA-damage-inducible, gamma)
- Ggps1 (geranylgeranyl diphosphate synthase 1)
- Glyat (glycine-N-acyltransferase)
- Glyatl2 (glycine-N-acyltransferase-like 2)
- Gnat3 (G protein subunit alpha transducin 3)
- Gsta3 (glutathione S-transferase alpha 3)
- Gstm4 (glutathione S-transferase mu 4)
- H6pd (hexose-6-phosphate dehydrogenase (glucose 1-dehydrogenase))
- Hacl1 (2-hydroxyacyl-CoA lyase 1)
- Hamp (hepcidin antimicrobial peptide)
- Hmgcr (3-hydroxy-3-methylglutaryl-CoA reductase)
- Ier5 (immediate early response 5)
- Isyna1 (inositol-3-phosphate synthase 1)
- Kcnk5 (potassium two pore domain channel subfamily K member 5)
- Klf10 (KLF transcription factor 10)
- Klf3 (KLF transcription factor 3)
- Kxd1 (KxDL motif containing 1)
- LOC100909928 (uncharacterized LOC100909928)
- Lox (lysyl oxidase)
- Lpin1 (lipin 1)
- Mafb (MAF bZIP transcription factor B)
- Mbp (myelin basic protein)
- Mdfic (MyoD family inhibitor domain containing)
- Mif (macrophage migration inhibitory factor)
- Mlec (malectin)
- Mmd2 (monocyte to macrophage differentiation-associated 2)
- Mpzl2 (myelin protein zero-like 2)
- Nlk (nemo like kinase)
- Noct (nocturnin)
- Nr1d2 (nuclear receptor subfamily 1, group D, member 2)
- Nutf2 (nuclear transport factor 2)
- P2ry2 (purinergic receptor P2Y2)
- Pawr (pro-apoptotic WT1 regulator)
- Pcdh18 (protocadherin 18)
- Pde4b (phosphodiesterase 4B)
- Pdgfrb (platelet derived growth factor receptor beta)
- Pik3r1 (phosphoinositide-3-kinase regulatory subunit 1)
- Plaat3 (phospholipase A and acyltransferase 3)
- Ppp2r1b (protein phosphatase 2 scaffold subunit A beta)
- Prelid2 (PRELI domain containing 2)
- Psat1 (phosphoserine aminotransferase 1)
- Rapgef4 (Rap guanine nucleotide exchange factor 4)
- Rnf125 (ring finger protein 125)
- Rtn4ip1 (reticulon 4 interacting protein 1)
- Slc13a4 (solute carrier family 13 member 4)
- Slc17a3 (solute carrier family 17 member 3)
- Slc25a25 (solute carrier family 25 member 25)
- Slc34a2 (solute carrier family 34 member 2)
- Slco1a6 (solute carrier organic anion transporter family, member 1a6)
- Smad3 (SMAD family member 3)
- Socs2 (suppressor of cytokine signaling 2)
- Stac3 (SH3 and cysteine rich domain 3)
- Stard13 (StAR-related lipid transfer domain containing 13)
- Taf15 (TATA-box binding protein associated factor 15)
- Tbc1d9 (TBC1 domain family member 9)
- Tk1 (thymidine kinase 1)
- Tle1 (TLE family member 1, transcriptional corepressor)
- Tmed3 (transmembrane p24 trafficking protein 3)
- Tmem97 (transmembrane protein 97)
- Tnfaip3 (TNF alpha induced protein 3)
- Topbp1 (DNA topoisomerase II binding protein 1)
- Tsc22d1 (TSC22 domain family, member 1)
- Tsku (tsukushi, small leucine rich proteoglycan)
- Tstd1 (thiosulfate sulfurtransferase like domain containing 1)
- Ugt2b1 (UDP glucuronosyltransferase 2 family, polypeptide B1)
- Wsb1 (WD repeat and SOCS box-containing 1)
- Zfp639 (zinc finger protein 639)
- Zfp90 (zinc finger protein 90)

Gene list: 14d BEA
